Gene list: K562 NINTEDANIB 100NM 24H
Species: Homo sapiens
Database: Enrichr library Sciplex Drug Perturbation Signatures 2025
Set type: genes differentially expressed after treatment with a drug or compound
Resource: https://jaspar.elixir.no/

Up-regulated or higher (497):
CTBP2, CDK17, UGCG, RHAG, ARID1B, CHPT1, ACAD10, ANAPC16, ABCA3, TRIM44, CDC42, FYCO1, KPNA6, CASP8AP2, PI4KA, SORBS1, KHSRP, TMEM260, COX6A1, MED27, SF3B1, ACSM3, NCOA1, RAD51B, CAMKMT,
GOLM2, NEDD4L, USP48, TRNAU1AP, FNBP1, ZNF644, TMEM165, EPC1, BCL2L13, BMPR2, PUM2, RPL10A, PRELID2, MAP2K5, DTNBP1, SEC62, VCL, WWOX, GDPD1, JUP, AGAP3, TMPO, NR1H2, CREB1, TRIM27,
EIF4E, ASXL1, PPM1H, PRMT9, METAP1D, SCMH1, SMARCA5, SPTB, PRKAR2B, FOXP1, UBA6, KIAA0319L, CEP350, RSRP1, DCAF7, SLC2A1, IFITM2, NCOA6, ZNF106, WDR44, SLC2A13, KIAA1328, STAU2, FOXO3, MTCL1,
WHRN, NFIA, CTPS2, SLC22A23, MED13L, MLXIP, XRN1, MINK1, TMEM50B, CTCF, ARID1A, RBSN, ANKRD26, AK1, ST3GAL2, STAU1, SSBP3, MCM3AP, ZFAND3, CEP170, EXOSC10, RHD, HERC1, ZER1, IQCB1,
ZNF33A, F8, KLHL22, KEL, BPTF, ARL6IP6, LIN9, PCCB, CCDC18, TMEM120B, ZMYM4, EGLN1, B3GALNT2, PPP2CB, UBN2, HIVEP1, DNAH14, CLASP2, ATIC, COMT, APTX, TBC1D23, POLR2A, BLVRB, RAPGEF2,
ATP6V0D1, SRPK1, SBNO1, WDR27, CYRIB, ZNF791, YEATS2, MCPH1, ZNF706, ARHGAP24, KANSL3, NSD2, CLTCL1, AFF4, NUP210, TET3, LGR4, PHF21A, PLA2G12A, MAU2, DPP8, ZNRF1, BAZ2B, GOLPH3L, MASTL,
VPS33B, ATP1B3, AMMECR1, SCARB2, CUX1, RPS6KC1, FLOT2, MBTD1, PIGU, STIL, SOS2, CLASP1, RPL3, PRR14L, ARL5A, LCLAT1, GPATCH2L, SRP54, TRAPPC13, KIF13B, EPS15, MITF, SOAT1, ELF2, CYTH1,
MECOM, SIMC1, SUGP2, PDIA4, SLC3A2, TNRC6B, TBC1D5, RB1CC1, LGALS8, TNK2, KMT2A, GAPVD1, ZNF407, PRPSAP1, MFGE8, RMDN3, ZNF33B, MARK4, R3HDM2, CRTC3, GNPDA1, TMEM164, ATE1, IP6K1, ANKRD13A,
TMOD3, GSTCD, TRIB3, GRB2, ZNFX1, ZFAND6, NBAS, ORAI2, CARNMT1, RNF182, NCEH1, BCAS3, RSRC1, VPS13B, SSH2, UBTF, FEZ2, NEK7, FUBP1, NPLOC4, BAZ1B, KDM4B, BIRC6, ATP5MC3, ATF7IP2,
FNIP2, RLF, PPP2R5C, SNX5, ACER3, PPA2, CD63, ST8SIA6, ZNF280D, HBZ, ATM, ELOVL6, ERI3, LARP4B, NIBAN1, LTBP1, WRN, ACTR6, BMPR1A, CTSD, HDLBP, ASCC1, LDAH, SPIRE1, TRPS1,
NRDC, SPPL2A, OXCT1, BRIP1, TPD52L1, RERG, ADAR, PTH2R, SUZ12, CUL5, SMC4, DIAPH3, MFSD11, DDX6, STAT5B, ERC1, PHF20L1, BCLAF1, ABCC4, STRN3, SSRP1, RNF130, SEL1L3, TMEM192, TMEM135,
TMEM161B, KIF1B, EXOC6B, USP4, TRIM33, ADGRL1, YWHAZ, ANO6, MAPK9, SNX6, EPB41, TBCA, CCDC138, MUSK, FRYL, UHMK1, AKAP9, TPGS2, KIAA0232, CDK5RAP2, PSMD4, PFKFB4, GALNT10, HDAC8, EDEM3,
CEP20, TBL1X, ZC3H8, DCP2, WDR70, HSD17B4, KEAP1, TNIP1, SENP2, ANKRD11, ADAM17, ATXN2, PHIP, XPO7, NUCKS1, GSE1, EIF2AK2, ZNF146, CHD9, DHRS3, SETD5, KDM5B, SLC6A4, GLG1, MOGAT1,
LDLRAD3, LATS1, ZNF721, RHCE, CDC27, BDP1, MIPOL1, ZNF609, NCOA7, CPQ, GNGT1, BRAF, FBXL17, SRRM2, PLOD1, KANTR, USP3, KANSL2, PCSK9, NOL4L, PKN2, LMO2, EYA3, OSBP2, DNAJC9,
TANGO2, SEC31A, GLCE, HMBS, TTBK2, RNF111, ANKS1A, KCNQ5, ADNP2, ANAPC1, DLG1, QPRT, ZYG11B, TMEM245, RREB1, RHOA, SOS1, TRAPPC9, YY1, NKTR, EIF4G3, NAE1, FYN, CELF1, MICU1,
MTHFR, ZDHHC14, ATRN, DNAJC3, LIMS1, FBXO42, ANKRD17, RNF138, ARHGEF12, PDE3B, GMEB1, TOP6BL, PSMA1, SLC31A1, RORA, ACOT7, MARCHF8, TNRC6A, MAP4, TM9SF3, PPP1R21, UBE2D3, FTO, CEP128, SEPTIN6,
EZR, MFSD2B, MYO18B, GATAD2B, SLC11A2, EXOC4, TRIM28, TIAM2, KMT2E, UPF3A, ADGRB3, KAT6B, ZNF292, STK24, CD58, ENOSF1, TLK1, REV3L, RAP1GAP, MGME1, LMBR1, ADNP, NADK, TET1, RAB3GAP2,
PTGES3, CR1L, NASP, TFRC, NHSL3, DHDDS, ZFYVE9, CD47, P4HA1, SAFB2, ZCCHC7, HIC2, GABRG3, RPL11, HBG2, PWWP2A, TAOK1, MTDH, DIS3L2, DCAF6, PSMF1, LDHD, ZNF451, NSD3, MAPK8IP3,
HEATR5A, VPS13C, AHCYL1, AIG1, ODR4, IPO9, INTS6, FAM222B, DNAJB6, RABGAP1L, NCAPG2, SAMD4A, AFG1L, HIPK2, MRTFA, THOC1, UBAP2, ABL1, RAPGEF1, GTF2F2, SUMF1, MKLN1, GOLGA4, CAAP1, ZFP36L1,
COX6C, ARHGAP17, NEDD4, VWDE, CDK19, UBR3, PPP4R1, CASP6, SMYD4, ACVR1, FBXO17, R3HDM1, GAB3, KANSL1, MLLT10, DMWD, MXI1, SZT2, ASXL2, RPRD2, SPPL3, AAMDC

Down-regulated or lower (500):
FOSL1, CLIC1, KLHDC10, GCN1, YJU2B, SMAD3, HCFC1, RPL8, SET, HSP90AB1, IPO7, SERINC3, HSP90AA1, CFDP1, RAB11FIP1, SYT10, CHCHD2, VPS13A, PDCD11, STXBP5, CLSPN, DSG2, RPS5, PHC3, GNPAT,
LUZP1, DHX34, RAB8B, ACSS2, LRRC8B, EGLN3, NR2F2, PRRC2C, DHCR7, YES1, BCAT2, RRM1, STAT5A, DNPEP, JAK1, GART, GANAB, BIN3, ADCY8, GIGYF2, ZZZ3, DYNC2I1, RBM19, MTCH2, RBM25,
ADGRE2, COMMD10, DDX5, HDGF, CDCA2, HMGCS1, FOXK2, YARS1, TPM3, CFLAR, VIM, RHOH, EEF2, LDLR, VASP, NMU, PABPC1, RABEPK, SETX, PDE4DIP, RAB10, DSCAM, SMG6, ENOX2, CHML,
TRUB2, ODF2, CPED1, BRCC3, GEN1, POLR1A, NMRAL1, WSB1, LARP1, LRG1, RPL28, KLHDC3, TTL, CENPF, DARS1, RELN, PRKAR2A, PTPN7, SDHC, TESK2, HBS1L, LPCAT3, PIK3CB, ADAMTS3, GALNT1,
CCDC91, FGF13, ARID4B, TCP1, GATAD2A, ESRRB, ZBTB5, RPS15, SCN9A, VKORC1L1, TUBB, NOL10, RPS8, PPIL2, SFPQ, SLC25A17, CENPC, ACSL4, PMEPA1, POTEF, RNF217, NUP107, LRP8, DIAPH1, FLNA,
CCNY, PITPNA, ANTXR2, CALU, EIF3E, RPL30, ENSA, RPL5, CDK6, CEP85L, SLC38A1, KYAT3, RINT1, PLEKHB2, UBR5, TRIM24, ST6GAL1, RBM28, SENP5, SEMA3A, GDA, ATP5F1B, JAK2, MINDY2, HBE1,
H4C8, RNASET2, DST, LRP12, TOMM20, RPL7A, POLR3A, SLC6A6, UBE3C, USP25, DAPK1, UBE2E3, CTSC, GMPR, SORCS1, NUSAP1, KHDRBS1, ANLN, SCFD2, EDARADD, GABRE, ARID4A, PPM1E, PRKCB, FBXL13,
CDC37, BAZ2A, PSMA7, KDM5A, SLC25A37, SPTLC2, TEAD1, CSNK2A2, MBOAT2, NDUFB2, PIF1, GNB1, HSPA4, ARHGAP11B, CCND3, OPA3, SREBF2, ARL8B, TPI1, ATP6V0A2, ITFG2, RCOR1, TOX4, GMDS, SERBP1,
EGFL7, IMMT, SLC1A5, CCM2, UNC13D, COX4I1, USP32, SLC35D4, RAD21, AMOTL1, RHEB, PPP2R5A, SMARCAD1, GFOD1, ACTN4, EIF4G1, PSMD5, RHBDD2, PIBF1, PA2G4, TIMP1, NVL, CENPP, SEMA4B, ATXN10,
YAF2, EPRS1, PTPRS, RERE, BCAP31, SMCHD1, ICAM1, PRKDC, ALDH1A2, SCAF8, CHST11, HSPA9, PTMA, PDLIM5, JMJD1C, CREB5, PCED1B, CALR, RPS20, PTPRB, PPM1B, PGK1, ZNF804A, PBK, MAP3K2,
LARP1B, KIF2A, BCL2L1, DLK1, PCM1, VDAC2, H3-3B, IQGAP1, MTFR1, TBC1D22B, TMEM209, ITGA5, ITCH, MYO1D, UBXN4, EIF3A, RAB7A, DHX9, TPT1, XRCC5, LYN, AP3B1, KIF21A, ADAMTS14, RANBP9,
SMARCA4, CAB39, ZEB2, SH2B3, MKNK2, PPP1R12A, NAP1L1, PSMD2, TCF7L2, OSBP, ATAD5, DAZAP1, DCHS2, CHD7, RPL12, CDC123, SF3A3, ACTG1, CARD11, SMYD3, PREPL, TCERG1, RPS9, TRPM7, HPCAL1,
FNDC3A, BLTP2, ETF1, ANKRD28, UTP20, PRRC2B, ZNF121, RAD51, NLRP1, SLC16A1, LYRM7, PDS5A, AGAP6, FKBP14, CNKSR3, AHNAK, NUP214, RNF168, GAPDH, TRMU, BMP2K, STAT3, CNST, DNMT3B, ZRANB3,
SCG3, LAPTM4B, ENO1, RNF4, SIK3, MAP4K4, HAT1, MCUR1, ANGPT1, NUDT3, ENPP3, HAX1, STX3, TRAF3, IDI1, CFAP161, MRPS27, PPM1G, AGPS, CCSER2, PHB1, UBE2G1, MOB3B, PRPF38B, NUMA1,
ATAD2B, BHLHE40, VIRMA, LOC112694756, SLCO2B1, VPS29, EIF3I, CEP85, RPS2, PPP4R3B, NQO2, NRIP1, CEP152, KIF13A, PPP2R2A, CNOT1, PICALM, EIF2B3, BZW2, CDK12, DYM, CAPN2, ACTR3, SLC20A2, CALN1,
USP15, SF3B3, RRAS2, SLC20A1, RPL31, MKI67, CBL, XPR1, TIMELESS, GLUL, ANP32B, INSIG1, HNRNPLL, BCL7C, SLC7A1, DDX54, ZNRF3, WWC2, RPL38, AP2B1, CCDC66, ARHGAP18, CENPE, RPL27, STON2,
QPCTL, ATP2B4, HNRNPUL1, ZDHHC20, PFN1, RBM15, CERS6, RPL7L1, MRPS25, YME1L1, IPMK, NT5DC3, SIPA1L1, SON, SAMSN1, MMAB, ARHGAP6, VOPP1, ECE1, KPNB1, NFATC3, GRAP2, RPS18, SRRM1, FDPS,
PRKCA, TGFBR3, MECP2, IARS1, CCDC57, NDUFA10, LONP2, MLEC, RBL1, AHCTF1, MARCHF3, MYO3B, GATA2, CSPP1, CLSTN1, SINHCAF, MAP7, MYSM1, SZRD1, TRPC4AP, CLN6, GAB2, SUPT3H, HSPA5, CRADD,
DDX56, HMBOX1, NIPSNAP2, BACH2, CAP1, ASPM, ARL15, TSC22D2, RPLP0, SPTBN1, UBC, RPS6KA3, ERCC8, UQCRH, LGALS1, ACBD3, PDPR, WASF2, TMEM87A, TNIK, MAPK6, VEPH1, NLK, RANBP1, LRIF1,
DDX46, DDX50, PPIB, FTL, RPL35A, KRT8, ABCF2, PSEN1, DIP2B, FDFT1, FAF1, DDX52, VPS35L, NF1, NOP58, UBE2D2, RFC3, RPS19, UBE4B, MYL6, TGFBR1, BSG, G3BP1, SLF2, TAGLN2
